# BRD-K68980973

Organism: Homo sapiens
Source: Harmonizome dataset LINCS L1000 CMAP Chemical Perturbation Consensus Signatures
Set type: small molecule perturbation
Association: gene-small molecule associations by differential expression of gene following small molecule perturbation
Measurement: gene expression by L1000 assay

Increased expression (294):
CINP, ITPKA, SIVA1, EIF4A1, WDR25, ORC5, SCNM1, EIF5A2, SNAPC2, PARPBP, PITX3, ATOX1, ITGAE, FAM162A, HOXD9, AAGAB, RLN1, LRRC3, DNAJC8, ACOT9, SLC2A8, NENF, H1-5, NFE2, TMEM106C,
THAP3, ICAM5, CCK, RPS9, SNRPB, HAUS7, ANGPTL4, PSPN, DRG1, H1-3, LRRC20, SP110, LIN7B, CRYBB2P1, PRSS50, NEUROG3, LAGE3, FGF3, EMC9, GRK1, PSMA4, KLHL7, EGR4, RWDD2A, ETF1,
SEMA6C, EIF4E2, MYD88, ZMAT5, FKBPL, SPC25, H2AC25, FXYD7, PPP2R3C, NDUFA9, HOXB13, POLR2D, TOX4, RBMX2, GTF2E1, ZNF771, TYROBP, ATP6V0B, SLIT1, COA1, ATXN7L1, SEC11A, TRAIP, MMP17, DEFB126,
ZSCAN16, TMED3, HBQ1, S100G, NUDT1, E2F1, DDRGK1, FSCN2, LANCL2, PRLH, GIPR, IDH3B, S1PR4, OPRD1, MC3R, FAM111A, PUS3, LCMT1, DTYMK, RTCB, ASB4, CBX3, H4C7, TLX3, NSL1,
DPF1, BRINP3, THOC5, ARHGAP4, CENPA, PCDHA10, MYOM2, SPAG11B, IFI35, GP9, CAMKV, MAPK11, MTG1, CEBPA, GJA5, PIGH, TRIM15, IGFLR1, PODXL2, MAP6D1, FNTA, MAPK4, RNF25, BIRC5, URGCP,
CHCHD7, ARF5, HUS1, WDR62, LINC01587, AURKB, IKBKG, LSR, GGPS1, CA3, KRT36, NCAPH2, HTR4, ATP2B3, BCL7C, RHOC, PPP4R4, ADGRB2, TREX2, POP7, ZNF362, PSMC1, H4C1, ASIP, VPS26A,
CENPX, GSC2, ZSCAN2, FNDC4, RLN2, ZSCAN12, TFPT, MRPS11, ELP5, HEXB, HOXD13, AGAP2, ERVMER34-1, ZNF200, NUBP2, VAMP5, PSME2, CMC2, NOSIP, ADAP1, RASL11B, B3GALT5, CBX8, PSMD13, LYL1,
RNF41, TMEM187, PSMA6, CDH10, ZNF613, TSSC4, GGCT, SDHAF1, ZNF391, PHKG2, BRME1, NAA10, ORC1, ASNSD1, GOLT1B, ORC4, CHMP4A, RPS14P3, MSRB1, ENDOU, SEPTIN7, ZC3H14, MYT1L, HOXD3, RAB40AL,
PPY, ASIC2, PSD, DUSP21, MRPL41, SNX6, NSG1, NFU1, PIN1P1, CPLX2, WDR76, TMCO1, MTNAP1, P2RX2, MIOS, OGN, NUDT2, MGMT, PPP1R2C, DDN, ANO3, H2AC14, CRIP2, IL13RA1, RWDD2B,
GNMT, ASTE1, SGCB, PHF14, KLHL25, SFT2D2, FKBP14, CIB2, FOXG1, GNLY, NPBWR2, HADHA, LFNG, NOP56, TRNAU1AP, PYGO1, JPT1, SHH, MED27, XPNPEP1, POLM, GJA3, SCNN1D, DECR1, LSAMP,
GLB1L2, KCNK13, ANKRD2, MED7, OAZ2, BAIAP2, PCDH1, MCUR1, TMEM127, RLIG1, YKT6, RBFOX1, KCNF1, KATNA1, FXYD1, CDC25C, KCNK7, ZNF35, GID8, TRMU, TTC1, GUCY2D, CENPO, PANK2, FAM53B,
ETV2, BST2, ATP5F1E, SMS, H2AC6, BNIP1, PDCD1, HCK, MLNR, LHX5, PSPH, STEAP1, MCMBP, MBD3, MRPL58, CDKN2C, KCNJ4, ANGPT4, CRIP1

Decreased expression (181):
BBS1, SMC3, KTN1, SENP6, HMBOX1, NFKB1, PABPC1, ANKS1A, TPCN1, RBM26, TNIK, DOCK10, TP53BP2, ABCA1, DOCK9, NAA15, CYTIP, CLIP1, TIMP3, FNDC3B, SNTB1, NISCH, AMT, MACF1, FGF9,
FTSJ1, POU2AF1, LINC01963, PHF3, TUT4, UXT, CAPN7, RAP1A, COL6A1, ATP2A2, ZNF274, ADAMTSL3, ACTB, SLC43A1, ARMCX2, SREK1, NNT, ST6GAL1, MAN1C1, TOX3, DPYD, PPP2CB, ECHDC3, SYNJ2, MSN,
SCAF8, BLTP1, TSC1, ZMYND8, JCHAIN, RBPMS, ITGA4, TPP2, SSB, SATB1, SCARF1, MLLT10, SLIT2, LRRK1, HSPD1, VPS13B, ADGRF5, CLCA2, DNAJC13, MCCC2, PCF11, DTX4, PCK2, SEL1L3, MAN2A1,
KAT7, GALNT7, DUSP5, FMO4, PDS5A, COL4A1, SPATS2L, INTS9, ACTC1, OLFML2A, TXNRD1, RSRC2, OR52A1, EFR3B, MDFIC, DPP3, PAM, CD53, CEACAM6, SEC63, AHCYL1, RPN2, SMARCA1, DZIP3, TMEM212,
KANK2, VPS13C, HNRNPA3, TMEM131, TTC28, CDK14, U2SURP, DNMT1, TP63, ARHGAP24, ADCY7, UBE3B, HSP90B1, SH3BGRL, BCLAF1, PLCB4, ANKRD17, EP400, USP24, GSTA3, HIPK1, SF3B1, CHD4, SERPINH1, ARAP1,
PHC1, WDR59, RPS11, NF1, KLHL3, TASOR2, TLN2, ABLIM1, DOCK2, MCM2, SF3B2, DCTN6, PTCD2, MCF2L, NAV2, PARP1, IBTK, PFN1, FRYL, SRRM1, UPF3A, ZBTB38, GPATCH8, OR10H3, ELOVL5,
SLC6A6, CBX5, VWA8, HIP1, TAS2R4, DUOX1, CD207, SNX1, STAT6, NACA, INPP4A, ABCG1, POGK, SPG11, TMEM204, DCAF16, PNISR, GTPBP4, RPS6KB1, LAMA4, SEC14L1, ZBTB35, FLI1, INTS3, DERL1,
RIN2, MTHFSD, FNDC3A, WRN, ALCAM, MEN1
